# LJP008 MCF7 24H-rocilinostat-10

Organism: Homo sapiens
Source: Enrichr library LINCS L1000 Chem Pert
Set type: genes differentially expressed after treatment with a drug or compound
Resource: https://clue.io/

Up-regulated or higher (161):
ABCC3, ACTB, AGR2, AHCYL1, AIF1, AKR1B10, AKR1C1, AKR1C2, AKR1C3, ALDOC, AMDHD2, APLP2, B4GALT5, BAD, BASP1, BLVRB, BST2, C1QB, CCL5, CCN5, CCNG2, CD47, CD55, CDA, CDKN1C,
CFD, CHST12, CIB1, CLDN3, CLDN4, CLU, COLEC12, CP, CPS1, CPVL, CSF1R, CTSA, CYFIP2, CYP1B1, DDAH2, DDIT4, DHCR24, DNAJC12, DUSP1, ENO2, EPHB2, EPHX1, EVL, FADS1, FADS3,
FNBP1L, FOXO4, FUT8, FYB1, G6PD, GABRE, GLO1, GLRX, GM2A, GNAI2, GPRC5A, GRN, GSN, GULP1, GZMA, H1-0, HBD, HCFC1R1, HMOX1, IFI27, IFI30, IFI6, IGF2BP3, IL32, ISG15,
ITGB2, JARID2, JPT1, KRT19, LAPTM5, LCP1, LEPROT, LGALS1, LIMCH1, LPCAT1, LUC7L3, MAN2B1, MID1, MLLT11, MMD, MVP, MXI1, NBPF10, NDRG1, NEU1, NKG7, NOTCH2, OLFM4, OPN3, OPTN,
ORMDL2, OSR2, PALLD, PFKFB3, PFKM, PIK3R3, PLAAT3, PLAAT4, PLIN2, PMEPA1, POPDC3, POR, PPBP, PRDX1, PRF1, PRKCD, PRSS8, PSAP, PXDN, RHOBTB3, RHOF, RNASE1, RRAS, RTN2, RTN3,
RUNX3, S100A11, S100P, SAT1, SC5D, SCPEP1, SELENOP, SIX1, SLC67A1, SLC7A7, SNN, SQSTM1, SRGN, STAR, STAT1, STOM, STX1A, SULT1A1, TARP, TAX1BP1, TFPI, TFPI2, TKT, TMSB15A, TNFSF10,
TRAK2, TSPAN13, TWF2, TXNRD1, UCP2, VAMP8, VTCN1, WDTC1, WIPI1, WWC3, ZBTB18

Down-regulated or lower (107):
A2M, ADI1, AK4, ALDH5A1, ANP32B, ANXA10, ARHGDIA, ATF5, ATP13A3, BTG3, C1QBP, C2CD5, CALML3, CCNA2, CD200, CD58, CKAP4, CLEC11A, CPE, CXADR, DCK, DICER1, DNAJC9, DSCC1, DUSP2,
DUT, EIF5, ENPP2, FABP5, FANCL, GALNT12, GINS1, GINS2, GNAQ, GOT2, GRWD1, GTPBP8, HNRNPD, HOXB2, HOXB7, HSPA8, HSPH1, ICAM3, IGFBP7, ING3, IVNS1ABP, KANK1, KCNJ15, KRT14, KRT16,
KRT17, KRT5, LMNB1, LPL, MAD2L1, MAFF, MAL, MCAM, MCM2, MCM3, MCM5, MREG, MT1E, MUC5AC, NAXD, NCAPH, NME4, NPEPL1, OGFOD3, PARP2, PCBD1, PCNA, PHF11, PKP1, POLE2,
POLE3, PTPRN2, PTPRZ1, PTX3, RAB38, RCAN1, RFC3, RGS4, RGS5, RNH1, RXYLT1, S100A2, SCG5, SEPTIN11, SLC27A3, SMC2, SPARC, SPINK1, SPRR3, TEX10, TFDP1, THBS2, TIPIN, TLCD3A, TMPO,
TMX4, TP53, UAP1, UFC1, UGCG, XIST, ZWILCH
